Set: DNAJC3
Species: Homo sapiens
Database: Harmonizome dataset CM4AI KOLF21J CRISPRi Gene Perturbation Atlas
Description: DnaJ (Hsp40) homolog, subfamily C, member 3. This gene encodes a protein with multiple tetratricopeptide repeat (TPR) motifs as well as the highly conserved J domain found in DNAJ chaperone family members. It is a member of the tetratricopeptide repeat family of proteins and acts as an inhibitor of the interferon-induced, dsRNA-activated protein kinase (PKR). [provided by RefSeq, Jul 2010] (NCBI Entrez Gene Database, 5611)
Set type: gene perturbation
Association: gene-gene perturbation associations by differential expression of gene A following perturbation of gene B
Measurement: gene expression by RNA-seq

Increased expression (286):
DUSP10, CGA, SLC6A12, TEX101, NPFFR1, AICDA, FMO2, SHISA7, STX11, CMTM2, GATA4, CACNA1S, SLC10A5, GABRR2, SPATA32, CLEC4D, TKTL1, PCDHB9, OSTN, KLHL41, TMEM229B, COL19A1, TEX19, ATP1A4, PDE6A,
MMRN2, MUCL3, EFCAB5, MINDY4B, GBP4, NOTCH4, SPACA9, ALOX15, MAGEA12, HCRTR1, RNF17, CD5, SSTR1, CAPNS2, HES7, KNG1, PCDHB6, RXFP1, NPAP1, IGFL3, CEMP1, UMOD, OR10A2, KCNE4, MROH6,
SKOR1, CCDC38, SYCE3, SPDYE11, OC90, LGI3, GNRHR, C2orf78, LOC105378220, GPAT2, RGPD3, OR13C4, TMEM191B, OR2AG1, ARHGAP36, NFAM1, UCN3, MISP, SCNN1G, ASPG, MYOM2, SP7, ANKRD34A, POSTN, PNLDC1,
HMGCLL1, AGA-DT, DUSP8, FRG2C, SRGN, SPRR2E, ABCC12, TMPRSS3, GC, WNT16, SPATA25, ARMCX5-GPRASP2, SYT15, UNC93A, BTBD7, SPATS1, CIMIP3, SERTM2, CIBAR2, CLEC20A, CCDC197, CFAP206, CFAP157, CCDC190, DEPP1,
HTD2, GNGT2, ABCB11, UTS2, VSX2, VIT, BRD10, OR2A5, HHEX, SYCP1, MEP1B, NRN1, MS4A6E, SIX2, TMEM212, C3orf80, FCER2, LDHAL6B, SBSN, GLIPR1L2, S100G, MYOC, PRR18, LYLDT1, APOBEC4,
MIP, MIA, TMEM235, POLR2H, TMPRSS11F, CCDC87, ZP1, MORN5, RBM27, GRIN1, OR56A3, CD200R1, TF, CRYBB3, ANKRD65, HSPA1L, MUC17, KRTAP5-10, LHX2, MORC1, TFAP2B, IL17REL, NR5A1, MAGEA2B, DLX2,
TMEM132E, GNA15, FGR, CALR3, SMIM23, PSKH2, COX6A2, GTF2A1L, FBXO47, CNGB3, C2CD4A, PCDHGA7, CYP26B1, EVPLL, CBX4, NPBWR1, IL19, KLF4, KLK4, IL21R, JSRP1, EGR3, C11orf16, CPA5, TREH,
TEKT5, KRT15, PFKFB1, NKPD1, IL33, ANGPTL4, ANGPTL6, SLCO1C1, PLA2G2C, TMPRSS13, SERPINB8, OR51I2, OXER1, NLRP8, MAMDC4, OR5A1, FXYD4, VMO1, CNGB1, PSAT1, FAM151A, SPIN2A, SERPINB3, LDLRAD2, MAPK11,
TCF21, PRSS53, CALML5, RGS8, OR13A1, ALOX15B, CHRFAM7A, ACKR1, ADIRF, FOXP3, GRAP2, LCP2, ZNF534, CLEC4A, SHMT2, SLC25A34, PXT1, MRPL30, HMCN2, LCA5L, CYP3A7, PCSK6, TSHZ2, MAP4K5, CRYBG3,
SDCBP2, SCFD2, SIGLEC10, STAR, DRD4, ATP5F1A, PTPN7, PER3, SOD1, SAMD8, EPHA2, UBE2G2, TSPAN6, C1orf216, MAPT, SELENOK, PLEKHA2, CLOCK, CCDC158, C17orf114, PHOX2A, GRHL1, LMAN2, HTRA2, LIFR,
LARP4, LINC02610, ABLIM1, MCTP2, PLS3, TCF20, ZFP3, GDF5, AMOTL2, CD200R1L, TRPV2, STX19, IGFBP3, SYT15B, EDARADD, ACVR2B, H2AC13, SMAD9, ULK4, BAZ1B, TCP10L, HSP90B1, SLC4A4, NABP1, SLC25A24,
PHF21B, FBL, ZNF426, EMSY, MTMR3, FEZ2, RNPEPL1, ECPAS, UBE2K, CFAP97, PBX1

Decreased expression (154):
CCL28, IRX3, ITLN2, IFT70A, CFL1, TTC21A, EIF3G, SLC10A4, MAZ, CCDC13, RSPH10B2, TSPAN1, GAL3ST3, DGKG, DYDC1, KCND3, ITPR3, PLB1, SHISA3, PGM1, PADI3, CFAP45, TICAM1, IAPP, AMER2,
PGLYRP1, IER5L, SLC2A7, VPS25, RELL2, RUMY3, MCHR1, NEU4, SH2D6, HPX, CFAP119, DEFB131B, CALU, NMBR, TSPAN16, SERPINB4, PTGER1, IZUMO1, SNRPB, TDRD6, MRPS16, KLHL31, CHRNB4, KRT7, FTL,
TCF24, ANKRD31, RPF2, GABRP, COL9A1, NIPAL2, SH2D3A, SMIM20, KIF21A, ZIC1, ERMAP, SMN1, MTNAP1, CCDC144A, POMK, C2orf69, DHRS11, PKD2L2, FKTN, CENATAC, CAV1, MTAP, CPSF2, NACAD, SPOUT1,
BRPF1, NSL1, SLC2A12, NUP93, DNAJC9, GCNT2, PLK1, LEPROTL1, LTC4S, NPIPA2, MRPL55, KDM6B, LYST, AP5S1, PBK, AKIRIN2, MORN3, RNF10, TAC3, PI4KB, ADGRG2, RACGAP1, PRELID1, HSD17B2, CFAP61,
SERINC5, SLC25A22, RPL29, AP1S1, TRIM69, DEPDC4, KHDC4, TMEM259, TERT, SLC22A4, GTSF1, HLA-E, NGFR, DUSP13B, NDUFAF8, FBXO21, SHCBP1, SLC16A5, FAT4, DNM1, EGR1, RHBDF1, PCDHGA10, RALGDS, AUP1,
DNAJC3, PSMD6, SCN4A, MPHOSPH10, CCNP, LTBR, PCID2, CSNK1D, UBE2L3, AMPD3, HMGN3, PLEKHM2, RLF, FHL1, TTC7B, KHDRBS1, TPT1, NT5DC2, ABHD2, PUS10, TMEM43, TPI1, ZFP36L2, SH2D3C, COXFA4,
THAP5, BACE2, ZNF85, DCAKD
